# Thymopentin_A-427

Organism: Homo sapiens
Source: Harmonizome dataset Tahoe Therapeutics Tahoe 100M Perturbation Atlas
Set type: drug perturbation
Association: gene-drug perturbation associations by differential expression of gene following drug perturbation
Measurement: gene expression by RNA-seq

Thymopentin perturbation in A-427 cell line (Tahoe Therapeutics)

Increased expression (100):
AREG, ERRFI1, SLC2A3, TMEM41B, TXNRD1, EGLN1, NDUFV2, NPM1, KDM3A, CPOX, PUM2, NEK7, THOC1, YBX1, ITGB1, XPO1, PPP2R2A, ZNF292, KIF5B, STARD4, MDM2, MATR3, BIRC2, VMP1, EEF2,
CCNL1, CXADR, CHD1, KLHL24, MED13L, UBA6, TNPO1, ADAM17, EEF1A1, PDE4B, ECT2, TFG, PDK4, MLLT10, PABPC1, OXR1, NAMPT, MTHFD2, CKAP5, CEP95, EIF1, ZBTB20, VIM, ARHGAP12, CDK19,
PPP4R1, ELF2, GASK1B, DCBLD2, NUP58, RNF145, TBK1, NCOR1, YEATS2, MGAT4C, PNN, COG5, BRWD3, RB1CC1, PNISR, ETNK1, ARRDC3, DHX15, FXR1, CEP192, WDR43, RPL3, CAMTA1, PIK3CA, OGA,
MAP3K2, VAPA, NCKAP1, CDK17, NKTR, CRISPLD1, RAB6A, YBX3, CNOT2, PALS2, TMEM39A, RPS12, YTHDC1, HSP90AB1, THOC2, TRA2A, AKAP9, HSPA4, TNRC6A, SREK1, SEC23A, USP24, CLDND1, PAWR, KDM6A

Decreased expression (100):
NLGN1, SEMA3A, HMGA2, PCDH7, SCD, EHBP1, PDE4D, HSP90AA1, ACTG1, RAB7A, PITPNC1, INTS6, ZNF804A, SEMA3C, ADIPOR2, ROBO2, NHSL1, RIMS2, DPYD, SERPINB2, CMIP, RASAL2, MSRB3, ZSWIM6, EIF4G3,
ERC1, DST, CUX1, SMURF2, EGR1, AGAP1, SLC7A11, TMSB10, ANKS1B, L3MBTL4, VTI1A, LRRTM4, AHNAK, DLC1, TBL1XR1, GNB1, LRRC23, LPP, TAS2R14, NEBL, YAP1, CSMD3, CDH12, LRPPRC, DOCK1,
NABP1, CUBN, IMMP2L, RNF213, R3HDM2, PCDH9, TPT1, MACF1, CEP112, KCNQ5, MTAP, CCSER1, COMMD10, ZNF638, ETV6, BPTF, MARCHF4, UBE2E2, HERC4, TBCA, MTHFD1L, DENND5A, RERE, RABGAP1L, DTNA,
BABAM2, PPP6R3, ASXL2, PHACTR4, HDAC9, MYPN, NSD2, PMEPA1, SRGAP1, ASPH, RRM2, PRIM2, EXOC4, ANKRD17, CCND1, PRH1, LARP4B, RBMS3, LRMDA, PPP1R10, ASXL1, DNAH14, SIPA1L1, TRIO, TFPI
